Organism: Homo sapiens
Source: Enrichr library LINCS L1000 Chem Pert
Set type: genes differentially expressed after treatment with a drug or compound
Resource: https://clue.io/

Up-regulated or higher (52):
- ABL1 (ABL proto-oncogene 1, non-receptor tyrosine kinase)
- ACTN2 (actinin alpha 2)
- ADCY2 (adenylate cyclase 2)
- ADH5 (alcohol dehydrogenase 5 (class III), chi polypeptide)
- AKR1C1 (aldo-keto reductase family 1 member C1)
- APBA1 (amyloid beta precursor protein binding family A member 1)
- ARIH1 (ariadne RBR E3 ubiquitin protein ligase 1)
- ASRGL1 (asparaginase and isoaspartyl peptidase 1)
- ASS1 (argininosuccinate synthase 1)
- ATP11A (ATPase phospholipid transporting 11A)
- ATP6V1D (ATPase H+ transporting V1 subunit D)
- ATP9A (ATPase phospholipid transporting 9A)
- BEX4 (brain expressed X-linked 4)
- BMP10 (bone morphogenetic protein 10)
- C1orf35 (chromosome 1 open reading frame 35)
- C5 (complement C5)
- CA14 (carbonic anhydrase 14)
- CBLL1 (Cbl proto-oncogene like 1)
- CCL25 (C-C motif chemokine ligand 25)
- CDH3 (cadherin 3)
- CDHR1 (cadherin related family member 1)
- CDK2 (cyclin dependent kinase 2)
- CEP76 (centrosomal protein 76)
- CGREF1 (cell growth regulator with EF-hand domain 1)
- CLPX (caseinolytic mitochondrial matrix peptidase chaperone subunit X)
- CLTA (clathrin light chain A)
- CREBBP (CREB binding lysine acetyltransferase)
- DCAF10 (DDB1 and CUL4 associated factor 10)
- DMWD (DM1 locus, WD repeat containing)
- DNAJC4 (DnaJ heat shock protein family (Hsp40) member C4)
- ELAVL1 (ELAV like RNA binding protein 1)
- EPOR (erythropoietin receptor)
- ERLIN1 (ER lipid raft associated 1)
- FAM149B1 (family with sequence similarity 149 member B1)
- FBXL6 (F-box and leucine rich repeat protein 6)
- FICD (FIC domain protein adenylyltransferase)
- GRID2 (glutamate ionotropic receptor delta type subunit 2)
- GYS1 (glycogen synthase 1)
- JUN (Jun proto-oncogene, AP-1 transcription factor subunit)
- LGI1 (leucine rich glioma inactivated 1)
- MAIP1 (matrix AAA peptidase interacting protein 1)
- MNAT1 (MNAT1 component of CDK activating kinase)
- MVB12B (multivesicular body subunit 12B)
- NOL3 (nucleolar protein 3)
- NOTCH1 (notch receptor 1)
- PCDH7 (protocadherin 7)
- PHGDH (phosphoglycerate dehydrogenase)
- PPBP (pro-platelet basic protein)
- RASGRF1 (Ras protein specific guanine nucleotide releasing factor 1)
- SIRT3 (sirtuin 3)
- SNCA (synuclein alpha)
- TRIM13 (tripartite motif containing 13)

Down-regulated or lower (20):
- NUDT21 (nudix hydrolase 21)
- APOA1 (apolipoprotein A1)
- AAK1 (AP2 associated kinase 1)
- ANKRA2 (ankyrin repeat family A member 2)
- HUNK (hormonally up-regulated Neu-associated kinase)
- ITCH (itchy E3 ubiquitin protein ligase)
- SMC3 (structural maintenance of chromosomes 3)
- TMEM106C (transmembrane protein 106C)
- HSPG2 (heparan sulfate proteoglycan 2)
- TSKU (tsukushi, small leucine rich proteoglycan)
- CDK7 (cyclin dependent kinase 7)
- LOC100507009
- PVR (PVR cell adhesion molecule)
- HMOX1 (heme oxygenase 1)
- YRDC (yrdC N6-threonylcarbamoyltransferase domain containing)
- PVALB (parvalbumin)
- NR2E3 (nuclear receptor subfamily 2 group E member 3)
- BMAL1 (basic helix-loop-helix ARNT like 1)
- TEAD3 (TEA domain transcription factor 3)
- PLCB3 (phospholipase C beta 3)

Gene set: CPC019 HT29 6H-BRD-K06405410-10.0
